LJP008 A375 24H-belinostat-1.11
Homo sapiens, Enrichr library LINCS L1000 Chem Pert

Set type: genes differentially expressed after treatment with a drug or compound
Resource: https://clue.io/

Up-regulated or higher (172):
AADAC, ABCA8, ACP3, ACTG2, ADIRF, AHNAK, AHNAK2, ALDH7A1, ALDOC, AOX1, AREG, ARHGAP29, ARL6IP5, ASMTL, ATP1B1, ATP2B4, ATP6AP2, AXL, BAG2, BBOX1, BDNF, BTG2, CAMK2N1, CAV2, CBLB,
CCDC69, CCDC85B, CCN1, CCN2, CCNA1, CD24, CD47, CD55, CD9, CDKN1A, CDKN1B, CDKN1C, CHIC2, CHMP2A, CHRDL1, CLDN10, CLU, CORO1A, CPE, CSGALNACT1, CTSC, CTSW, DHRS2, DSTN, DUSP1,
DUSP5, DYNLT3, EFNB2, ENPP4, EPS8, ETV1, EZR, F2RL1, FAM107A, FGF13, FHL2, FOXG1, FOXO4, G6PD, GABBR2, GALC, GATA6, GBP2, GDF15, GLRX, GPD1L, GREM1, GSTA4, GULP1, H1-2,
ID4, IDS, IGHM, IL6ST, IRS1, ISG15, ISOC1, ITPRID2, JUNB, LBH, LEPROTL1, LGR4, LIPA, LMO3, LRRFIP1, MAGEB2, MAN1A1, MAN2B1, MAOB, MAP1B, ME2, MEF2C, MGST3, MID1IP1, MMD,
MMP1, MPC2, MVP, MYH11, NEBL, NFIL3, NIPSNAP1, NME7, NR4A2, NR4A3, NRGN, NRIP1, OLFM4, OPHN1, OSR2, P4HA2, PALLD, PAPSS2, PBX1, PBXIP1, PDK4, PEG10, PID1, PIK3C2B, PLA2G2A,
PLAAT3, PLAC8, PLAU, POLD4, PPARG, PPP3CA, PRKAR2B, PRKCH, PRSS2, PRSS23, PRSS3, PTN, PTPRG, RABAC1, RB1CC1, RBP1, RGS2, RHOBTB3, RRAD, S100P, SCGB1A1, SEMA3A, SERPINB9, SKAP2, SKIC2,
SLC25A16, SMAD3, SPAG4, SPON1, SST, SYT1, TAC1, TCIM, TES, TFF1, TFPI2, TM7SF2, TNC, TPD52L1, TSPAN13, TXNL4B, TXNRD1, UCHL1, UCP2, VAT1, VCAN, ZNF185

Down-regulated or lower (82):
KRT5 LRRC15 GRN NOL3 HSPA8 SCGB2A1 EIF1AY PUS7 FEN1 DUT CBS LAMB1 DKK3 SLC16A1 IGL APOBEC3B SNX10 ALDH5A1 MACROD1 ERBB3 SRSF1 CHEK1 PDIA3 MMP9 CCNA2
PCLAF PCBD1 CCNE2 RCN1 CCND1 PDIA6 KDM3A IGFBP7 POLE2 TGFB1I1 PLBD1 PXDN SLC39A14 COL4A2 CENPU PCNA ATF1 COL9A3 NID1 DDX3Y AK4 RRM2 KEAP1 TLCD3A SERPINH1
AUTS2 SPR COL1A2 TWIST1 PRNP PCOLCE PSMB8 ADI1 SNX7 ENPP2 HDGFL3 TYMS TNS3 KRT17 ZNF512B RGCC COL3A1 RAD51AP1 CASP3 DCTD SLC7A8 C2CD5 MECOM ACAT2 SPARC
SORBS3 ZMYND11 PLXNA1 COL5A2 TFDP1 GSAP ELANE
